Organism: Homo sapiens
Source: Harmonizome dataset Tahoe Therapeutics Tahoe 100M Perturbation Atlas
Set type: drug perturbation
Association: gene-drug perturbation associations by differential expression of gene following drug perturbation
Measurement: gene expression by RNA-seq

Increased expression (100):
- CEP250 (centrosomal protein 250)
- ZMYND8 (zinc finger MYND-type containing 8)
- SRCIN1 (SRC kinase signaling inhibitor 1)
- RPL23 (ribosomal protein L23)
- CATSPERB (catsper channel auxiliary subunit beta)
- ACACA (acetyl-CoA carboxylase alpha)
- RARRES1 (retinoic acid receptor responder 1)
- LASP1 (LIM and SH3 protein 1)
- PSMD3 (proteasome 26S subunit, non-ATPase 3)
- THSD4 (thrombospondin type 1 domain containing 4)
- KRT7 (keratin 7)
- ABCC3 (ATP binding cassette subfamily C member 3)
- CDK12 (cyclin dependent kinase 12)
- PLEC (plectin)
- LOC112694756 (uncharaterized LOC112694756)
- LPP (LIM domain containing preferred translocation partner in lipoma)
- CCND1 (cyclin D1)
- CYP1B1 (cytochrome P450 family 1 subfamily B member 1)
- ITGA3 (integrin subunit alpha 3)
- FASN (fatty acid synthase)
- ACSS2 (acyl-CoA synthetase short chain family member 2)
- ERBB2 (erb-b2 receptor tyrosine kinase 2)
- TRPS1 (transcriptional repressor GATA binding 1)
- PRRC2B (proline rich coiled-coil 2B)
- RNF213 (ring finger protein 213)
- RPS3 (ribosomal protein S3)
- DDX5 (DEAD-box helicase 5)
- PARP14 (poly(ADP-ribose) polymerase family member 14)
- EEF2 (eukaryotic translation elongation factor 2)
- ST3GAL1 (ST3 beta-galactoside alpha-2,3-sialyltransferase 1)
- TBL1XR1 (TBL1X/Y related 1)
- IL1RAPL2 (interleukin 1 receptor accessory protein like 2)
- LIMCH1 (LIM and calponin homology domains 1)
- INTS6 (integrator complex subunit 6)
- IFI6 (interferon alpha inducible protein 6)
- RPL19 (ribosomal protein L19)
- AGAP1 (ArfGAP with GTPase domain, ankyrin repeat and PH domain 1)
- SCD (stearoyl-CoA desaturase)
- MLLT6 (MLLT6, PHD finger containing)
- KRT18 (keratin 18)
- SHANK2 (SH3 and multiple ankyrin repeat domains 2)
- STAT1 (signal transducer and activator of transcription 1)
- HNRNPH1 (heterogeneous nuclear ribonucleoprotein H1)
- PLSCR1 (phospholipid scramblase 1)
- SP100 (SP100 nuclear body protein)
- TBC1D8 (TBC1 domain family member 8)
- RAD51B (RAD51 paralog B)
- KIF1A (kinesin family member 1A)
- CALM1 (calmodulin 1)
- RIMS2 (regulating synaptic membrane exocytosis 2)
- HLA-B (major histocompatibility complex, class I, B)
- TNS3 (tensin 3)
- GNPDA1 (glucosamine-6-phosphate deaminase 1)
- DENND1A (DENN domain containing 1A)
- RBM47 (RNA binding motif protein 47)
- EIF4H (eukaryotic translation initiation factor 4H)
- ASPH (aspartate beta-hydroxylase)
- NCOR2 (nuclear receptor corepressor 2)
- TPM4 (tropomyosin 4)
- TMSB10 (thymosin beta 10)
- RPL35A (ribosomal protein L35a)
- ACTG1 (actin gamma 1)
- LMNA (lamin A/C)
- FOXO3 (forkhead box O3)
- VCP (valosin containing protein)
- DDX60L (DExD/H-box 60 like)
- SRRM2 (serine/arginine repetitive matrix 2)
- PRRC2C (proline rich coiled-coil 2C)
- ZNF652 (zinc finger protein 652)
- HSP90AB1 (heat shock protein 90 alpha family class B member 1)
- SAMD12 (sterile alpha motif domain containing 12)
- DDX60 (DExD/H-box helicase 60)
- NCOA6 (nuclear receptor coactivator 6)
- HNRNPA2B1 (heterogeneous nuclear ribonucleoprotein A2/B1)
- LDHA (lactate dehydrogenase A)
- PRRC2A (proline rich coiled-coil 2A)
- HDLBP (high density lipoprotein binding protein)
- EIF2AK2 (eukaryotic translation initiation factor 2 alpha kinase 2)
- S100P (S100 calcium binding protein P)
- ANKRD36C (ankyrin repeat domain 36C)
- LRRFIP1 (LRR binding FLII interacting protein 1)
- MLPH (melanophilin)
- SIPA1L3 (signal induced proliferation associated 1 like 3)
- PTPRF (protein tyrosine phosphatase receptor type F)
- FLNA (filamin A)
- ZNFX1 (zinc finger NFX1-type containing 1)
- KRT19 (keratin 19)
- SLFN5 (schlafen family member 5)
- ACTN4 (actinin alpha 4)
- ENO1 (enolase 1)
- EEIG1 (estrogen-induced osteoclastogenesis regulator 1)
- EGFR (epidermal growth factor receptor)
- HLA-C (major histocompatibility complex, class I, C)
- ORMDL3 (ORMDL sphingolipid biosynthesis regulator 3)
- GRB10 (growth factor receptor bound protein 10)
- CLDN4 (claudin 4)
- DUSP4 (dual specificity phosphatase 4)
- FTH1 (ferritin heavy chain 1)
- MMP24OS (MMP24 opposite strand)
- PITPNC1 (phosphatidylinositol transfer protein cytoplasmic 1)

Decreased expression (100):
HMGCS1 RPS6KA3 RNF19A ITGA2 MT2A EXT1 TSC22D2 GAPDH PHLDB2 NAMPT HIF1A PTMA ELL2 HSP90B1 VMP1 FBXL20 TRPC4AP ACSL3 ZNF217 CALM2 LUC7L3 CLTC SERPINA3 STK17A HSPA5
USP53 WSB1 MYO1B JMJD1C ELOVL5 RBM39 ITCH CAB39 ARID5B CREB5 IGFBP5 WWC1 CD55 ALCAM RPS2 CTNND1 NDRG1 ANKRD12 ARHGAP29 ATP2B1 CSE1L SDC4 USP47 ADARB1 CCNL1
GPCPD1 RPS6KA5 EIF2AK3 FNDC3A TENM2 ATP1B1 PNPLA8 SLMAP SUCO VAPA TXNRD1 MYO6 TMEM41B AGFG1 NDUFV2 KTN1 PRR11 ZFAND3 PPP2R2A YAP1 ANLN ESYT2 SETD5 ARHGAP42 RICTOR
YWHAZ KDM7A ARL5B DUSP16 GOLGA4 KAZN IFNGR1 TAX1BP1 ICAM1 PARD6B ELF3 PNN KDM3A PPP2R5E MSMO1 ZFAND6 RNASE1 MAPK8 GSK3B HMGB2 UBA6 ZFR MARCHF6 YBX3 RNF24

Gene list: Abiraterone acetate_BT-474
Abiraterone acetate perturbation in BT-474 cell line (Tahoe Therapeutics)
